# Picrotin

Organism: Homo sapiens
Source: Enrichr library LINCS L1000 Chem Pert Consensus Sigs
Set type: genes differentially expressed after treatment with a drug or compound
Resource: https://maayanlab.cloud/sigcom-lincs/#/Download

Up-regulated or higher (247):
ABCA8, ABHD6, ABLIM1, ACKR3, ADGRG6, ADM, AFP, AGAP1, AKAP1, AKAP12, ALDH1A1, AMD1, ANXA1, APOD, AQP3, ARHGAP15, ATP1B3, ATP8B1, AXL, BAG1, BCHE, BCL11B, BEX1, BEX4, BMP2,
C1R, C2CD5, CA9, CADM1, CALD1, CAMK2N1, CAPN15, CASP10, CAV1, CCDC86, CD83, CD93, CDH19, CEACAM5, CEP68, CFI, CHRNA9, CLCA1, CLEC2B, COBL, COL1A2, COL5A2, COLEC12, CPE, CPM,
CSGALNACT1, CTDSPL, CTSK, CTSV, CXADR, CXCL14, DCT, DENND5A, DIP2A, DKK3, DMD, DNAJA3, DUOX2, DUSP1, EGFL7, EIF5A, ERAP2, ERBIN, F2R, FABP7, FAM162A, FASN, FBXW12, FCGBP, FN1,
FOXF2, FRAT2, FZD10, GATM, GBP1, GIMAP4, GIMAP6, GJA1, GNAQ, GNAS, GOLGA8A, GOLGA8H, GPM6A, GPM6B, GPRC5A, GRIA2, GRWD1, GSDME, HAUS2, HK2, HNRNPK, HNRNPL, HNRNPU, HSD17B2, ID1,
IFRD2, IGF2BP3, IGSF3, IKBKE, IL13RA2, IL6R, INPP5F, IQGAP2, IRS2, ITGA6, ITM2A, ITPRID2, JAM3, KANK1, KCNAB1, KCNJ16, KDR, KIF20A, KLF4, KLF9, KLHL3, KYNU, LAMA4, LCN2, LEF1,
LGALS2, LMO3, LOXL2, LRP4, LYPD3, MAGEA12, MAGEA3, MAGEA6, MARCKSL1, MAST4, MCF2L, MCTP1, MERTK, MFAP5, MGP, MLLT3, MMP11, MSX1, MTA1, MTMR11, MTUS1, NAP1L3, NDFIP1, NEDD9, NID1,
NRCAM, NRN1, NTRK2, OAS1, P2RY14, PARP12, PAX6, PCCB, PCP4, PCSK1, PDE4B, PDE8B, PDE9A, PDLIM3, PEG3, PGAM1, PIGB, PLAC8, PLEKHA1, PLK2, PLN, PLOD2, PLP1, PLSCR4, PMP22,
PON2, POSTN, PRAME, PRKACB, PRKAR2B, PRR11, PRUNE2, PTCH1, PUS7, RBM34, RCAN2, REEP1, RFK, RGS1, RGS5, RHOB, RHOBTB3, RNASE6, RNF128, RPS6KA5, RRP12, RUFY3, RUNX1T1, S100B, SAT1,
SCD, SCGB2A2, SCGN, SEMA6A, SGK1, SH3GL2, SHTN1, SLC16A1, SLC25A6, SLC26A2, SLC4A4, SNX10, SOD2, SORBS1, SORBS2, SORD, SPARC, SPARCL1, SPOP, SRPX, SSX1, ST3GAL5, SUCLG2, TCEAL2, TGFA,
TIMP3, TKT, TMSB15A, TMT1A, TPD52, TRAPPC3, TSC22D2, TSPAN7, TULP4, USP7, VDAC1, VILL, VPS37B, VWF, WEE1, WSB1, ZBTB20, ZEB1, ZIC1, ZNF160, ZNF589, ZNF721

Down-regulated or lower (247):
CXCL5, TNNT1, EHF, EPHX1, NUCB2, COPS7A, ADIPOR1, MEIS1, LSP1, MYBPC1, FGGY, CCL5, TNNI2, ARMCX2, WIPI1, ADGRL2, HSPA13, ELF5, CHAC1, RPL10, SLC38A1, LMCD1, NAT1, HOXB6, NPY,
ALAS2, GSTP1, ACTR10, KIN, S100A9, NFATC3, NKG7, SHMT2, FLRT3, IL1R1, SC5D, EIF2AK3, TNFRSF10B, CAVIN3, CSTA, SLC25A37, CPOX, TTN, ATP6AP1, HLA-DQA1, AMMECR1, SEMA4C, FJX1, TMCC2, POLR2G,
CALB1, AKT3, ATP8B4, HGF, CKM, GAB2, G0S2, PRDX2, TRAM1, SMCO4, MRC2, MOB4, CREB3L1, MRPL13, SLC34A2, CLDN10, CXCL12, C2CD2, IDH2, TNS1, FOXC1, CEMIP, TIMM9, SERPINH1, HNMT,
SLC2A1, S100A11, FOSL2, IRAK1, DHCR24, LARP6, MED6, CD8A, TMEM39A, VBP1, VCAM1, HBD, GYPA, CYP1B1, TRIB3, XPO7, TPBG, TNKS, SLC4A1, EFHD1, YIF1A, RELB, STC2, SIAH2, SLC7A1,
AGO2, PHGDH, DRAM1, S100A8, TBX2, F13A1, TMPRSS3, TXNDC9, KCNJ15, LAT2, GALNT3, XK, RFTN1, AREG, NGRN, PRPF18, LDOC1, CA2, NPR1, EPB42, AKR1C1, PPBP, PRR16, IDS, MSMO1,
KLK6, COXFA4, CYP4B1, BBOX1, FKBP10, SLC10A3, LTF, DEFB1, ZNF185, SNRPB, LGALS3, LEPR, TACSTD2, HDAC5, SELENBP1, MYB, ZNF516, HBB, DSE, KRT15, SNTB1, PCNA, SEC24D, ELF4, TNS3,
ANAPC10, SLC30A1, FLT3, SLC14A1, ITGAV, ALOX5, TANK, TUSC3, GPR183, ASS1, NR3C1, PUF60, DMTN, EEF1D, SHB, CXCL6, ARHGEF10, ZBTB18, PSAT1, TPM3, CAPG, BLVRB, CGRRF1, BCL2L1, PLCB1,
WT1, MYL1, SNX7, NRBF2, CLEC2D, BCAM, SPON1, PPP2R2A, UCHL1, TRPS1, HAT1, POPDC3, MICAL2, SSR4, IGFBP2, LTBP1, GZMH, TNNI1, CETN2, VEGFC, IQGAP1, PSMA3, ABCC4, AKR1C2, RPA3,
KHDRBS3, SSR1, NSDHL, UBE2E3, SGPL1, ADIRF, CD9, DERL1, WFDC2, SCGB1A1, EREG, GATA6, CX3CR1, RBP1, RECQL, HCK, RABAC1, E2F2, LRP12, AHSP, DHRS7, MYL2, ADAMTS1, MAGED1, INHBA,
DNAJB9, SLC1A5, VCAN, SPTA1, ASNS, ARL1, JAG1, GOLT1B, SLC7A11, MPP1, ALCAM, CHMP4A, TNNC2, BPGM, PAK1, GORASP2, ANPEP, ORC4, IFI30, ADO, MED21, TSPYL5
